Set: Overexertion C0161750 human GSE3606 sample 286
Species: Homo sapiens
Database: Enrichr library Disease Perturbations from GEO
Study: GSE3606
Set type: genes differentially expressed in disease samples or models against controls
Resource: http://www.ncbi.nlm.nih.gov/geo/

Up-regulated or higher (286):
USP10, PADI2, NRBF2, LRP10, DYNLT1, HSP90AA1, HMGB2, H3P6, IER2, RHOA, UBE2D3, HSPH1, B4GALT5, HLA-A, VIM, DYSF, PSAP, SLC31A2, TLR4, MSRB1, LASP1, BCL6, SIGLEC5, BIN2, ABHD5,
MS4A6A, HIF1A, NOP10, APOBEC3A, HSPA1A, MINDY1, HCAR3, NDEL1, MAPK1, ALOX5, PADI4, ADAR, TNFRSF10C, HIP1, S100A11, ABHD3, CCNL1, GCA, APMAP, CSTA, CD14, FLOT2, ITGB2, OSBPL8, CXCR2,
CRISPLD2, TLR8, USP15, TKT, PCBP1, ACSL1, DEFA3, MME, TXNIP, FOS, FOLR3, SORL1, MXD1, CD46, BAZ1A, FPR2, HAL, TMEM140, HSPA6, KLHL2, GLRX, SRGN, MEGF9, IFRD1, FCN1,
STAT3, IL1R2, HLX, SGK1, RBM39, NPL, SELL, HSPA8, SLC2A14, MIR21, MYO1F, HIPK1, CHSY1, FCGR2A, OGFRL1, S100P, HLA-B, H2AC19, CDA, CEBPD, RNF130, GLUL, NCF1, ARHGDIB, TDP2,
AMD1, PGD, MBOAT7, PNRC1, CPD, SMCHD1, H2AC6, S100A6, PARP8, TNFRSF1A, NCF4, MCL1, NAMPT, KLF2, SLC38A2, VAPA, SNN, H3-3B, ALOX5AP, VCAN, KDM6B, ATP6V1B2, CAMP, TMEM164, MAP2K1,
RAB27A, HLA-DRB1, LPGAT1, IGF2R, SDCBP, PTGES3, LYZ, IQGAP1, IFITM3, TPT1, AHSA1, KLF6, CFL1, CD55, SNAP23, TALDO1, LILRA2, MID1IP1, SLC2A3, MMP9, LILRA3, FCGR3B, HCLS1, GNB2, PLBD1,
ADGRE2, LCP1, PF4, PPBP, CTDNEP1, ARHGEF40, AMPD2, GAPDH, PTENP1, UBC, FMNL1, ZDHHC18, ITGAM, MAP3K2, RTN3, STX3, ACTB, NMI, DUSP6, RSRP1, DNAJA1, ROCK1, LITAF, TREM1, IL6R,
CYP4F3, CXCR1, LILRB3, VNN3P, RUBCNL, RNF24, PRKCD, EEF1A1, TUBA4A, HBB, PACSIN2, LOC440434, TM9SF2, CHST15, B2M, SEC14L1, AQP9, RALB, GTF2IP1, RAB5IF, ANXA1, LTF, HSP90AB1, S100A9, NADK,
FRAT2, PTAFR, ARPC5, CAB39, IRF1, BASP1, GABARAPL2, ATP6V0B, FCGR3A, RHOB, VNN2, PTPRE, OAZ1, GNA13, FTL, R3HDM4, RAB11FIP1, FTH1, IVNS1ABP, LBR, MSN, ADGRE5, ICAM3, BCL2A1, KRT23,
TMEM43, PRKAR1A, S100A8, RAF1, DDX3X, ARHGAP25, S100A12, MMP25, LAPTM5, C5AR1, PTGS2, KIAA0232, CSF3R, SELPLG, TUBA1C, CTDSP2, CLIC1, RESF1, MKNK2, ELF1, PECAM1, PPP4R1, ARRB2, HSD17B11, RASSF2,
PHC2, NFE2, NCF2, TYROBP, CTSS, MGAM, ZDHHC7, FAM53C, SOD2, MTARC1, TMBIM6, PLXNC1, IFIT2, CHORDC1, FGL2, KCNJ15, CMTM6, QPCT, S100A10, HSPA1B, OAZ2, CALM2, RGS2, TAGLN2, HBA1,
FTH1P5, NFIL3, TRIB1, RAC1, NCOA4, THEMIS2, TMSB4X, TPD52L2, FPR1, IL1RAP, PILRA

Down-regulated or lower (314):
ABHD17A, ADA2, ADD3, AIF1, ANXA2, ANXA6, APEX1, ARGLU1, ATP5F1A, ATP5F1B, ATP5MC3, ATP5MG, ATP5PB, ATP5PD, ATP6V1G1, ATRAID, BLOC1S5, BTN3A2, C1QBP, CAPNS1, CBX3, CCR7, CD247, CD3D, CD3E,
CD48, CD74, CD81, CD99, CDC25B, CFD, CHCHD2, CHI3L1, CIRBP, CLC, CLEC7A, CMPK1, CNOT7, COX4I1, COX5A, COX6C, COX7A2, COX7B, COX7C, COX8A, COXFA4, CSF1R, CSK, CST3, CTBP1,
CTSC, CTSW, CX3CR1, CYAT1, DAPP1, DBI, DDIT4, DDX42, DEK, DENND10, DPM1, EEF1B2, EEF1G, EFHD2, EIF3E, EIF3G, EIF3H, EIF3K, EIF3L, EMP3, ERAP2, ERH, EVL, FAU, FBL,
FCER1G, FCMR, FKBP11, FLNA, FXYD5, GIMAP6, GLYR1, GNLY, GOLGA8H, GPX1, GSAP, GSTK1, GTF3A, GZMA, GZMB, H1-10, HCK, HIGD2A, HINT1, HLA-DPB1, HLA-DRA, HLA-DRB4, HLA-DRB5, HLA-F, HLA-J,
HMGN2, HMGN3, HNRNPA1, HNRNPA1P10, HNRNPA2B1, HNRNPDL, HNRNPH1, HNRNPR, HOPX, ID2, IFITM1, IGHG1, IGKC, IGLC7, IGLL3P, IGLV2-23, IL2RB, IL2RG, IL7R, IRF8, ISCU, ISG15, ITGAL, ITK, JCHAIN,
KARS1, KLRB1, KLRF1, LAP3, LBH, LDHA, LDHB, LGALS3, LIPA, LOC100133583, LOC652493, LTA4H, LTB, MATR3, MIR1244-3, MORF4L1, MRPL3, MX1, MYL12B, NACA, NACA4P, NAP1L1, NBPF15, NDFIP1, NDUFB1,
NDUFB8, NDUFC2, NELL2, NFKBIA, NHERF1, NKG7, NME1-NME2, NOP53, NOTCH2NLA, NPM1, NUCLEOLIN, NUP153, OXA1L, PABPC3, PARK7, PCMTD2, PEBP1, PFDN5, PFN1, PGAM1, PHB2, PIK3IP1, PKM, PLAAT4, PLAC8,
PNRC2, PPIA, PPIB, PPP1CC, PRF1, PSMA3, PSMA4, PSMB8, PSMB9, PSME2, PSMG2, PTMA, PTMAP5, QARS, RACK1, RAP1A, RBM3, RIPOR2, RLIM, RPL10A, RPL11, RPL12, RPL13, RPL13A, RPL13AP6,
RPL14, RPL15, RPL17, RPL18, RPL18AP3, RPL19, RPL21, RPL22, RPL23, RPL23A, RPL24, RPL26, RPL27, RPL27A, RPL29, RPL3, RPL30, RPL31, RPL32, RPL35, RPL36, RPL36A, RPL37, RPL38, RPL4,
RPL5, RPL6, RPL7, RPL7A, RPL8, RPL9, RPLP0, RPLP1, RPLP2, RPN2, RPS13, RPS14P3, RPS15, RPS15A, RPS16, RPS17, RPS18, RPS19, RPS2, RPS20, RPS21, RPS23, RPS25, RPS26, RPS27A,
RPS29, RPS3, RPS3A, RPS4X, RPS4Y1, RPS6, RPS7, RPS8, RPS9, RPSA, RTRAF, RUNX3, SATB1, SEC61B, SEC61G, SECTM1, SERF2, SET, SF3B5, SFPQ, SLC20A1, SLC25A3, SLC25A5, SLC25A6, SLC35E2B,
SNHG32, SNRPG, SOD1, SPCS1, SPON2, SRP9, SUN2, TBCA, TCF7, TLE5, TLR2, TMEM123, TMEM14B, TMEM176B, TMEM258, TMEM9B, TMSB10, TOMM6, TOP2B, TRAC, TRBC1, TRDV3, TRMT5, TXK, UBE2J1,
UCP2, UQCR10, UQCRB, UQCRFS1, UXT, VAMP8, WDR82, XBP1, YBX1, YWHAQ, ZEB2, ZFP36L2, ZNF160, ZNF721
